# SRF KO MOUSE GSE1948 CREEDSID GENE 1158 UP

Organism: Mus musculus (genes given as human orthologs)
Source: ChEA3 benchmark signatures
Content: genes that go up after a single transcription factor is knocked out, knocked down or overexpressed (GEO study)

Genes (274):
PPP2R5A, HIF1A, PSMC6, RPL3, EIF3M, FASN, TOMM20, FABP3, SLC3A2, CSTB, UNC119B, CD164, NASP, TXNRD1, ANAPC11, EZR, SF3B2, HGS, RBBP7, ATP6V1D, LYPLA1, RPS15A, H2AZ1, CHMP6, CTSB,
CLK1, HUWE1, YWHAQ, TIMM17A, NDUFB3, CNN1, CRABP2, YES1, RPL21, H3-3A, SCPEP1, RETREG2, ST6GALNAC2, PPIA, EIF1, DDIT4, USF1, EPRS1, RNF26, VCP, RPL10, SP3, SOX2, TOB1, RPL7,
ANP32B, GARS1, BHLHE40, UQCRC1, MORF4L1, PRKAR1A, SP1, CBFB, DNMT3A, CKB, B2M, RPS5, EGR1, ATP5F1C, CSNK1A1, DDX3X, CDC16, H1-0, ZIC3, HTRA1, POLR2A, VCL, CSDE1, MKI67, SNRPE,
SMARCC1, PSMD4, TIMP1, PPP2R1A, DYNC1I1, TMEM37, UQCRH, DUSP2, NPPB, GLG1, KLF4, AHCYL1, DBI, EIF3C, ARHGDIB, ACTC1, TGIF1, CYBA, PTMA, IVNS1ABP, CAPNS1, BRD4, HSPD1, CRCT1, EFNA3,
TOP2A, VASP, FOXL1, NONO, HMGCS1, FTH1, GOLGA7, CNOT1, HBS1L, RNF149, SRP14, NAPSA, FN1, SCT, RETREG1, CTSL, SLC7A5, UCK2, H3C11, HDGF, COL4A1, MRPS14, ATF4, SLC20A1, AARS1,
TRAF2, RANBP1, ACTA1, ATP6V0D1, NFYB, ATP5PO, PTP4A1, ANLN, REST, ISG15, RPS17, SFN, AKIRIN2, GLTP, NDUFA5, MDH2, MTHFD2, MT2A, MCM5, GSK3A, MCRIP1, CPT1A, SOCS2, MYO10, SGPL1,
ID2, PARP1, UTP4, HERPUD1, CPE, ATP6V1A, CS, FYRD1, IFI30, EIF4EBP1, CKAP2, CLIC4, GLUD1, SMC2, GABARAPL1, HSPA8, MPDU1, DPF2, ASNS, G3BP2, PDK3, HSPE1, RPL23A, GTPBP4, SEMA4F,
EGR2, PIGQ, LLGL1, DYNC1H1, SUN2, UCHL1, COX5B, AKAP12, NR1I4, DSP, CRLF3, JUND, HCK, KPNA2, MRPS31, H3-3B, YWHAB, APRT, IGFBP6, TMEM131, SMC4, TNPO3, COX6C, CHD4, SURF4,
GADD45A, PLA2G7, KIF22, HSPA9, ARPC2, UBC, SLC4A7, XPO1, PTPRN, PPDPF, PTMS, SPP1, VPS35, USP48, ALAS1, SGK1, RSRP1, RARS1, DMRT1, ZMYND11, ETFA, MS4A1, FRRS1, CSRP1, PRPF8,
RNF181, TOP1, ATP6V1B2, FSCN1, FBXO15, AGO2, CLDN4, EIF4A3, ECT2, EIF3D, USP9X, KLF2, SLC25A39, NSA2, GRN, TAGLN, SQSTM1, COX6A1, CCT4, UPP1, RBBP4, PTGES3, GNG5, TM7SF3, TFCP2L1,
SPRR2G, DPPA2, KRT17, ATP5F1A, ZMIZ2, SEPTIN10, ATP6V0E2, PLK2, PPP1CC, TNPO2, HTT, RPL27A, VBP1, CYB5R3, IMPACT, ARHGDIA, MATR3, LIN7C, STRN4, CEBPB, PRC1, F3, EIF4A2, NDUFB11
